CPC007 MCF7 6H-BRD-K60870698-10.0
Homo sapiens, Enrichr library LINCS L1000 Chem Pert

Set type: genes differentially expressed after treatment with a drug or compound
Resource: https://clue.io/

Up-regulated or higher (106):
- AASS (aminoadipate-semialdehyde synthase)
- ADH5 (alcohol dehydrogenase 5 (class III), chi polypeptide)
- AFF1 (ALF transcription elongation factor 1)
- AKAP8L (A-kinase anchoring protein 8 like)
- AKAP9 (A-kinase anchoring protein 9)
- AMDHD2 (amidohydrolase domain containing 2)
- ANKRD12 (ankyrin repeat domain 12)
- AP2S1 (adaptor related protein complex 2 subunit sigma 1)
- APBA1 (amyloid beta precursor protein binding family A member 1)
- APC2 (APC regulator of Wnt signaling pathway 2)
- APEH (acylaminoacyl-peptide hydrolase)
- AQP8 (aquaporin 8)
- ARL4C (ARF like GTPase 4C)
- ATP6V1E1 (ATPase H+ transporting V1 subunit E1)
- B9D2 (B9 domain containing 2)
- BAP1 (BRCA1 associated deubiquitinase 1)
- BATF (basic leucine zipper ATF-like transcription factor)
- BIRC2 (baculoviral IAP repeat containing 2)
- BNC2 (basonuclin zinc finger protein 2)
- C11orf71 (chromosome 11 open reading frame 71)
- C19orf53 (chromosome 19 open reading frame 53)
- CACNA1I (calcium voltage-gated channel subunit alpha1 I)
- CALM3 (calmodulin 3)
- CASKIN2 (CASK interacting protein 2)
- CCDC59 (coiled-coil domain containing 59)
- CCL25 (C-C motif chemokine ligand 25)
- CD3E (CD3 epsilon subunit of T-cell receptor complex)
- CD40 (CD40 molecule)
- CD55 (CD55 molecule (Cromer blood group))
- CD81 (CD81 molecule)
- CDHR1 (cadherin related family member 1)
- CEP76 (centrosomal protein 76)
- CETN1 (centrin 1)
- CHRD (chordin)
- CHRNA3 (cholinergic receptor nicotinic alpha 3 subunit)
- CLDN7 (claudin 7)
- CLN3 (CLN3 lysosomal/endosomal transmembrane protein, battenin)
- CPD (carboxypeptidase D)
- CREB1 (cAMP responsive element binding protein 1)
- CRKL (CRK like proto-oncogene, adaptor protein)
- DCAF11 (DDB1 and CUL4 associated factor 11)
- DDX28 (DEAD-box helicase 28)
- DECR1 (2,4-dienoyl-CoA reductase 1)
- DICER1 (dicer 1, ribonuclease III)
- ECH1 (enoyl-CoA hydratase 1)
- EDDM3B (epididymal protein 3B)
- EIF3M (eukaryotic translation initiation factor 3 subunit M)
- EP300 (EP300 lysine acetyltransferase)
- ERAL1 (Era like 12S mitochondrial rRNA chaperone 1)
- ERG (ETS transcription factor ERG)
- ERLIN1 (ER lipid raft associated 1)
- ESR1 (estrogen receptor 1)
- FAIM (Fas apoptotic inhibitory molecule)
- FBL (fibrillarin rRNA 2'-O-methyltransferase)
- FBXL12 (F-box and leucine rich repeat protein 12)
- FLJ42627 (uncharacterized LOC645644)
- FOXC2 (forkhead box C2)
- GABRB3 (gamma-aminobutyric acid type A receptor subunit beta3)
- GADD45B (growth arrest and DNA damage inducible beta)
- GFI1 (growth factor independent 1 transcriptional repressor)
- GHR (growth hormone receptor)
- GORASP2 (golgi reassembly stacking protein 2)
- GP6 (glycoprotein VI platelet)
- GRN (granulin precursor)
- GTF2E2 (general transcription factor IIE subunit 2)
- GTF2H3 (general transcription factor IIH subunit 3)
- HNF4G (hepatocyte nuclear factor 4 gamma)
- HSP90B1 (heat shock protein 90 beta family member 1)
- HSPH1 (heat shock protein family H (Hsp110) member 1)
- ID4 (inhibitor of DNA binding 4)
- IGHM (immunoglobulin heavy constant mu)
- ITGA5 (integrin subunit alpha 5)
- ITGA6 (integrin subunit alpha 6)
- JPT2 (Jupiter microtubule associated homolog 2)
- KNOP1 (lysine rich nucleolar protein 1)
- L1CAM (L1 cell adhesion molecule)
- LOX (lysyl oxidase)
- LOXL1 (lysyl oxidase like 1)
- MELK (maternal embryonic leucine zipper kinase)
- NKAPD1 (NKAP domain containing 1)
- PAX4 (paired box 4)
- PCLAF (PCNA clamp associated factor)
- PKP3 (plakophilin 3)
- PLCE1 (phospholipase C epsilon 1)
- PRCP (prolylcarboxypeptidase)
- PROM1 (prominin 1)
- PTK2B (protein tyrosine kinase 2 beta)
- PTPRC (protein tyrosine phosphatase receptor type C)
- RAD50 (RAD50 double strand break repair protein)
- REG1CP (regenerating family member 1 gamma, pseudogene)
- RHOV (ras homolog family member V)
- SH3BP5 (SH3 domain binding protein 5)
- SIRT3 (sirtuin 3)
- SLC2A6 (solute carrier family 2 member 6)
- STIMATE (STIM activating enhancer)
- TCP11L1 (t-complex 11 like 1)
- TLCD3A (TLC domain containing 3A)
- TMEM109 (transmembrane protein 109)
- TMEM258 (transmembrane protein 258)
- TRIM13 (tripartite motif containing 13)
- UBE2C (ubiquitin conjugating enzyme E2 C)
- UBQLN2 (ubiquilin 2)
- VWA7 (von Willebrand factor A domain containing 7)
- ZC3H7B (zinc finger CCCH-type containing 7B)
- ZNF586 (zinc finger protein 586)
- ZWILCH (zwilch kinetochore protein)

Down-regulated or lower (44):
- ACKR4 (atypical chemokine receptor 4)
- AKAP13 (A-kinase anchoring protein 13)
- ANGPT2 (angiopoietin 2)
- AOX1 (aldehyde oxidase 1)
- ARID3B (AT-rich interaction domain 3B)
- ASB1 (ankyrin repeat and SOCS box containing 1)
- ASGR1 (asialoglycoprotein receptor 1)
- ASMT (acetylserotonin O-methyltransferase)
- ATP2A3 (ATPase sarcoplasmic/endoplasmic reticulum Ca2+ transporting 3)
- BAZ2A (bromodomain adjacent to zinc finger domain 2A)
- BEND5 (BEN domain containing 5)
- BTBD7 (BTB domain containing 7)
- CCHCR1 (coiled-coil alpha-helical rod protein 1)
- CD3G (CD3 gamma subunit of T-cell receptor complex)
- COL4A1 (collagen type IV alpha 1 chain)
- COPB2 (coat protein complex I subunit beta 2)
- CSNK1G1 (casein kinase 1 gamma 1)
- CTSE (cathepsin E)
- DBP (D-box binding PAR bZIP transcription factor)
- DIPK2B (divergent protein kinase domain 2B)
- DSP (desmoplakin)
- DUSP3 (dual specificity phosphatase 3)
- EED (embryonic ectoderm development)
- EID1 (EP300 interacting inhibitor of differentiation 1)
- ELK4 (ETS transcription factor ELK4)
- FAM184A (family with sequence similarity 184 member A)
- FBXO11 (F-box protein 11)
- GDPD5 (glycerophosphodiester phosphodiesterase domain containing 5)
- GNPAT (glyceronephosphate O-acyltransferase)
- GYG2 (glycogenin 2)
- IGHM (immunoglobulin heavy constant mu)
- ITGA2B (integrin subunit alpha 2b)
- JMJD6 (jumonji domain containing 6, arginine demethylase and lysine hydroxylase)
- NR3C1 (nuclear receptor subfamily 3 group C member 1)
- NRG1 (neuregulin 1)
- OXCT1 (3-oxoacid CoA-transferase 1)
- PSME2 (proteasome activator subunit 2)
- PUM2 (pumilio RNA binding family member 2)
- SCRN1 (secernin 1)
- SKIC2 (SKI2 subunit of superkiller complex)
- STAT5B (signal transducer and activator of transcription 5B)
- TAOK2 (TAO kinase 2)
- TUBB6 (tubulin beta 6 class V)
- ZNHIT6 (zinc finger HIT-type containing 6)
